Organism: Homo sapiens
Source: BioGRID ORCS
Library: Brunello (human) (CRISPRn, knockout, Cas9)
Format: Pool, phenotype screen
Genes scored: 19112
Analysis: MaGeCK
Hit criterion: Score.2 (p-Value) < 0.05
Study: Trinh MN (2020), PMID 32690708

Hits (938):
NPC1, MYLIP, PIK3C3, NPC2, CLTC, SMARCB1, BECN1, AP2M1, CAB39, PIK3R4, PTPN23, AP2S1, PI4KA, VPS11, USP8, PIKFYVE, VPS16, PTDSS1, GPAT4, RAB7A, CCZ1B, CDC50A, CCZ1, UVRAG, DNM2,
FRYL, RABGEF1, SMG1, ARPC4, CCDC93, VPS18, PDCD10, RBSN, SNX13, CHP1, NR1H2, SMARCA4, LDLR, RER1, ARPC2, PPP6C, VPS45, VPS39, DNAJC13, FCHO2, VPS33A, ZNF783, RAB5C, GAK, TP53,
TMED10, C19orf25, ST3GAL5, LDLRAP1, PLEKHG6, IRX5, PEX14, MAPK14, ANKRD37, MNX1, UBAP1, PCMTD1, TAS2R5, EMC10, ACTA1, VPS29, DLL3, SMG7, WASHC5, SLC35A1, HGS, WDR91, CDK15, RNF39, PTPRT,
WWC2, TBC1D23, PTK7, PPP1R14C, PTEN, KRT78, CDC42EP4, PRPF6, NEK7, CAND1, CPNE3, SPNS1, EFR3A, LRCH2, GNL3L, TMEM270, RASA3, EXOC8, AP2A1, ZFAND1, AP2B1, PEX10, PTPRM, PICALM, TRIM40,
PAX7, CD109, CES3, SNX14, TRIM32, KIR3DL3, CLCN6, VEGFA, SBF1, BRWD1, MSRA, FOXQ1, SHISA6, MBLAC1, TAOK1, ACLY, ARL16, SYNJ2, CMAS, IL1A, ATG16L1, ACER3, TRPC5OS, NPSR1, HCK,
MDFI, CDC23, FAIM2, GPER1, OIT3, ALDH1L2, PCGF1, VCF1, TOM1L1, KCNA1, NIT2, CNIH1, PATE4, ZFP14, TREX2, PAK4, GLS, CDKN2A, LHFPL2, INO80E, SPTB, HAVCR1, CER1, ZNF467, TBC1D17,
LSM14A, ZBTB7A, USE1, TYW2, CLEC4G, CCDC22, ZC3H6, KLHL21, LHFPL7, KRTAP11-1, ZXDA, CRYAB, GNAT3, NR5A1, PEX19, IGFBP3, SERPINC1, PGRMC1, RAB24, CBX2, MROH6, CEP350, SPATA31E1, SAXO1, EIF4A2,
PABIR2, UNCX, CXCL11, STARD8, ERICH6, KRT23, PKD2L1, OR2Y1, ENDOD1, PCDHB11, MLIP, BHLHE40, GAB3, SNX31, KRTAP6-2, RPTN, LRRC10B, ELAVL1, CRYGC, DHRS7B, CASKIN2, LRRC8E, OR10G9, KCNAB1, CHMP5,
CRCT1, OR2W5, ZNF7, KEAP1, GAS2L2, GRK6, SLC7A3, CHPF2, ZGPAT, CLDN7, CD3E, F8A2, SMARCE1, CDS2, PPP1R15B, ZNF333, USP45, PRKD2, MDH2, MYG1, DLC1, CNTNAP5, CCDC88C, PANX3, UPF2,
MTSS1, ABCA6, CCL24, ZDHHC1, CD27, VXN, CCL16, FRMD1, FGG, UHMK1, MIR1-1HG, NPPA, SMIM1, HSPG2, EBF4, SSX2, PGRMC2, ZCCHC24, POMC, GTF2I, ALDH7A1, PHTF2, ZNF85, ZNF420, FBXL19,
LCE1D, KCNE2, MKRN3, C7orf33, H2AJ, NECTIN2, KCTD6, OR4L1, C1QA, PCDH12, FMNL3, CHRNB4, CCDC185, BSND, ZFP57, SV2C, SERTAD3, ARL2BP, APLNR, PCDH1, MTF2, TNFAIP8L2-SCNM1, SLC16A7, SH3PXD2B, RAB35,
TMEM268, OSBPL11, AUH, CDCA7, GIMAP1, LINC02875, WIPI1, ANKIB1, ZNF281, ZSCAN10, ASB18, PALS2, TEKTIP1, BNIP1, CCNL2, VAC14, VCY, FAM181A, NPAS2, CCRL2, ESCO1, GDAP1L1, ZNF141, LCN10, EGR1,
SEC63, DEFB132, LPCAT3, CHD8, KRTAP9-9, NDC80, RERE, PADI1, KXD1, BRD1, REPIN1, MRAP2, SLC9A5, ZNF816-ZNF321P, ZNF614, NANS, TGFB1I1, FCGRT, PTPN21, USP13, FERRY3, PERM1, GPM6B, CBR1, CDNF,
MIF4GD, MSLN, COMMD4, FAM120A2P, LAPTM4A, KIAA0513, H2AB1, PLXNA3, JPT1, ATP6V1G3, INSL6, NFKBIL1, NPAP1L, SPRR2D, NSUN5, SMIM10, HELZ, TUBB2B, NRM, COLEC10, REPS1, NCAPH2, RERGL, C11orf91, S1PR3,
ESRP1, SSX3, TMEM26, ACOXL, CSNK1A1, ALDH3A2, CYB5R5, PRKAR2A, RNPC3, ZNF714, ABRACL, CCDC182, GNG8, PAPOLA, PDLIM2, RNF183, NPBWR1, CHST13, RAD21, TMEM47, ASAP1, TMEM74B, OVOL2, SPRR1B, NAT16,
CCNI2, TPK1, CCDC97, CREB5, CTSA, COX7B2, RIOX1, OR8B2, NR1D1, ZBTB17, CCL7, CHMP4B, ZCCHC7, DDIT4, ZNF256, OR4D5, CR1L, SRXN1, TM4SF20, DPP6, MAB21L4, PEBP1, SLC7A10, SLC30A10, CEMIP,
ARSH, FBXL20, FOXN3, HTRA1, GALNTL5, PANK3, TRAPPC6B, N4BP2, SETD7, SOCS3, GPD1L, MOV10L1, RHOD, LINC03042, ZSCAN30, KRTAP8-1, PRR12, UGT1A6, DMRTB1, GRB7, ZNF532, ELMOD3, SLC1A5, SCML1, VEZT,
WEE2, MSH6, HAPLN1, TEF, PHF2, PSPH, SACK1F, PRR32, AUNIP, SNCB, PLAU, MBIP, SEC22A, IFT57, PCDHGB2, KRT24, RBM26, TSHZ2, PNLDC1, CSF2, PSMG1, OR6C6, BBS12, APOBEC3C, SNAP23,
ACTR3C, SEMA5A, SPRR3, RNF26, RMC1, LYL1, PCSK5, GCFC2, GMIP, VDAC2, MERTK, KCTD19, ATP6V1H, RAI1, RAB3GAP2, NOTCH2, MOB2, OTUD3, FREM1, PRDM16, CD83, PXT1, ACTB, PNP, ILF3,
TDRP, CGAS, SLC23A1, ATP2B2, APOBEC3A, SLC30A1, PWWP2A, KRTAP26-1, WNT4, RBM4B, HACL1, CXCL14, CEACAM21, CABP4, SNAI2, LMNB2, SOX17, SNAP29, HES7, HPD, DEFB130A, GTF2IRD1, CHKA, ENTREP2, DPF2,
FAM228B, SMG6, ADAMTSL4, KLF15, EDC4, ATAD3A, INO80C, OR14I1, RXRB, TMEM91, MEAK7, PARVB, CASC3, VWDE, IRS1, C16orf46, MGAT4A, PTCD2, TMCO5A, KRT84, KLRC4, FAM120A, HSD3B2, ABCC11, CCDC13,
ANXA3, TTC28, TSPY4, BTG4, MC5R, STOX2, RALGPS2, DLL1, APPL1, CNBP, ZNF23, PSMA1, TMTC3, ABCC2, SAGE1, BTBD7, LRRC55, CFAP52, ZPBP2, GSTM2, IVD, PITPNC1, RS1, MT1H, PRRC2A,
PLEKHH3, EFHD1, VTI1B, CD300C, OR11H4, DUT, PI3, HENMT1, SUFU, PPP2R3A, KREMEN2, ZNF383, TANGO2, FGF14, C1orf185, EPB41L1, AVEN, BHLHE22, CCK, OTP, SLC25A22, ZCWPW2, PIGT, COASY, RHO,
PIWIL4, METRNL, NKX3-1, IFNGR2, TBC1D3G, GSK3A, B3GNT6, CCN5, HLA-F, AKAP17A, CES4A, SDR9C7, MYL6B, PCYT2, TMT1A, TUBA1A, CD247, CAPNS2, ATXN1L, NOSIP, KLLN, GPATCH11, FAM185A, CNN1, KAZALD1,
ZC3H11D, RAD51D, FOXE1, SNTB1, SLC12A4, AARSD1, CTNNAL1, PLK5, NUDT6, ARF4, STAT5B, NOP2, CCN3, CACNA1I, SMARCA5, PRTG, ESRP2, NCEH1, BST2, UNC5A, B3GLCT, FAM86B1, ACTN4, PLEKHG5, KLHL17,
P4HA1, DNPH1, USP50, SLC38A9, VSTM2A, NLRC5, CTPS2, MIMS2, SMIM5, SKA3, C10orf67, CAMK2N1, FAM156A, IFT80, PHF8, MTRNR2L1, FABP9, ANKRD7, CGNL1, BRI3, CARD18, DNAJB2, H1-5, STK39, KRT83,
ZNF718, KCNH7, DPP7, GDI2, LUZP2, C16orf78, GGACT, OR2A2, DIP2A, MED9, PEX2, BAG6, IFNA6, HAS3, DEGS2, CAMP, FATE1, SIAE, PAFAH1B2, HTR1D, WDR73, TMEM208, PTCHD1, FUNDC1, GAGE2D,
TMEM221, RGMB, AAGAB, TSPY3, ACSBG2, TMEM106B, NUDT8, UGT8, KLC2, INSRR, PSMB10, H4C1, CUL3, RRP8, HNRNPLL, ERP27, OR4N4, C9orf57, FEZF1, TOR1AIP2, TNFSF13B, ZSWIM2, INSIG2, ACSM4, CDH9,
RIPOR1, MPC1L, CLEC4F, DALRD3, TRPM4, RASGRP3, PDS5A, MRPL13, DAZAP1, SUGT1, CD4, SCGB2A1, GDF10, PLGLB1, MICAL2, IFITM3, SLC25A27, FOS, TEX11, CTAG2, PER2, NTRK2, CMBL, INTU, RUMY4,
PNCK, CSPG5, GATA1, TNFRSF13C, CD8A, MYO3A, AGPS, TIMP1, RRP1B, PI4K2A, RDH11, INPP5D, FAM157A, SHANK3, ITPK1, RAB28, KCTD7, CDH16, OR11G2, SERHL2, ALOX15, VWC2, ADGRL4, PPM1M, KCNS2,
SLC7A8, ERBB4, EXOC7, SPANXB1, SPRN, CD5, STRA6, INSIG1, PEX1, MT2A, VPS28, SLC43A1, PRELID2, NDFIP1, FBXL17, TAFA5, KCTD9, OPN1MW2, RNF175, CHRND, NES, UFSP2, REXO1, TTYH2, ART5,
WNT11, CPEB3, ZNF696, ITGB4, TRIM72, SDHAF3, NKX2-3, RPS17, E2F1, DNAAF2, PRKAR1A, GPC3, NIBAN3, MANBAL, R3HCC1, BMP6, WTAP, PIK3R3, APRT, PIGZ, FGD2, CCDC167, ZSCAN21, ZFYVE16, EAF2,
CIMIP2C, LBX1, RENBP, SNRPA1, KRTAP13-4, ELF4, NBEAL1, MS4A5, LGALS9C, EXOSC4, PHLDB3, LINC03034, ANKHD1, IL36A, DBN1, TRMT61B, FUBP1, PRCP, OR2AG2, PPM1D, ERLIN1, NAT14, SRSF6, BIRC2, GNG12,
IL32, RSPO2, U2SURP, SEZ6L, CCS, CFAP61, DBX1, GCLM, LCE2C, ANO1, CST5, GPR55, ADCK2, FBXL21P, CREBZF, RPL5, DDX60, FAM50B, VHL, TRPV4, ZNF354A, SERPINA5, NXNL1, AMOT, H1-1,
HSPB8, TSTD2, NFKBIE, PHLDB2, SCNN1G, ISY1-RAB43, FYN, IGLL1, VRK2, FABP7, TMEM132C, USP1, EPS8, CEP126, VKORC1L1, SNTN, DMXL2, ZNF593, GBX2, ASGR1, XRN1, NPB, MSL2, RBM42, ZNF473,
CASP5, MT1F, H2BC5, ZNF679, FMC1, ALG1, CKAP5, GCH1, ZNF736, CIMIP6, POLI, CIRBP, CENPX, KIAA1614, CHRM1, TRMU, PNRC1, OR4C13, HLA-DRB5, MAP2K3, APTX, PYDC1, HSDL2, DEFB106A, ZNF57,
IGFBP5, KIF14, SPICE1, RNF144A, POTEG, C5AR1, KAT7, RAD54L, KPNA1, RALGAPA1, PIWIL2, TRIM4, EBI3, USP21, BCL2L14, FIG4, HTR3A, C2orf80, MTRES1, KATNBL1, ARPC3, SORCS3, C5, CBFB, C18orf32,
ANP32B, PLIN1, PLCB3, PHF13, GEN1, AGAP11, SVBP, FLRT2, SERTAD1, MEGF10, GRM3, SERPINA7, SCAMP2

Screen:  LDL-derived cholesterol transport to the ER genes in SV589j
KO of the hit genes prevents transport of LDL-derived cholesterol to the ER as measured by transcription of the LDLR protein by a fluorescent-tagged antibody
Cells: SV589j (Immortal Cell Line)
Setup: Timecourse, 16 Days
Phenotype: protein/peptide accumulation
